Gene set: GSE87854 FatDiet Day14 Mm Chip Adipose
Species: Homo sapiens
Database: Enrichr library Diabetes Perturbations GEO 2022
Study: GSE87854
Set type: genes differentially expressed in disease samples or models against controls
Resource: https://appyters.maayanlab.cloud/#/Gene_Expression_T2D_Signatures

Up-regulated or higher (166):
ACACA, ACSBG1, ACSM3, ACTN3, ADGRG2, AEBP1, AGR3, AK7, ALAS2, ALDH1A3, ANGPT1, APOBEC2, APOD, AQP4, ASB5, ATP2A1, B4GALNT2, BEX1, BNC1, C1QA, C1QB, C1QC, C2, C3, CALML4,
CAPSL, CCBE1, CCDC39, CCL8, CCR2, CD14, CD74, CDH11, CDHR4, CELSR1, CFAP69, CFP, CFTR, CILP, CKMT2, CLDN1, CLDN10, CLDN2, CLIC6, CLIP4, CMYA5, COL6A5, CPXM1, CSRP2, CXADR,
DAB2, DAO, DDC, DMKN, DNAJA4, DNALI1, DPEP1, DRC12, DYNLRB2, EFHC1, EGFL6, ELMOD1, ENKUR, ENO3, ENO4, FBLN1, FGL2, FLRT2, FMOD, FNDC7, FOLR2, FOXJ1, FXYD2, GABRA3, GAS6,
GAS7, GBP3, GBP6, GDF10, GJA1, GPC3, GPM6A, GREM2, HDC, HSD11B1, IGF1, IGFBP6, INMT, IRF4, ITGBL1, ITM2A, IYD, LCN2, LMOD2, LRRC17, LRRC34, LRRN4, LUM, LYVE1, MAF,
MCOLN3, MDK, MGP, MIA, MLF1, MMP7, MMP9, MMRN1, MRC1, MT3, MYBPC2, MYH1, MYH4, MYLK4, MYOT, MYOZ1, NAPSA, NEB, OGN, OLFML3, OSR1, PENK, PITX2, PLAT, PLCXD3,
PLEK, PLET1, PLSCR2, PPIL6, PRTN3, PVALB, PYGM, RBP1, RDH16, RRAGD, RSPH4A, RSPO1, RYR1, SALL1, SERPING1, SFRP1, SLC1A3, SLC38A5, SLC7A9, SLPI, SNCA, SOX9, SPAG16, SPON1, SPP1,
STK26, SULT1E1, TGFBI, TIMP2, TINAG, TMEM212, TNNI2, TNNT3, TRIM63, TSPAN33, TST, TTC9, TTN, TXLNB, UPK3B, VIL1

Down-regulated or lower (168):
ABCG2 ACBD7 ACTA2 ACTG2 ADAM7 ALB ALDH3A1 AMBP ANXA13 AP1S3 APOA1 APOA2 APOF AQP6 AQP9 ARFGEF3 ARG1 ASPG ATG4A ATP10B ATP13A4 ATP2B3 BASP1 BCL2L15 BDH1
BHMT CAD CD52 CDC50B CES5A CH25H CITED1 CLDN23 CLDN3 CLDN8 CNN1 CPN1 CRISP1 CRISP2 CRYGC CTH CWH43 CYP17A1 CYP7B1 DAPL1 DEFB1 DNAJC10 DSC2 EGF EGR2
EHF ELF5 ELOVL2 EMB ENPP1 EPPIN ERICH6 ESRP1 F5 FABP1 FAM171A2 FDPS FGA FGB FGF13 FGG FHOD3 FXYD4 GAMT GATA3 GC GJB1 GLB1L3 GLDC GSTA2
HAMP HDAC6 HOXA10 HPX HSPB6 HSPB7 IQCF3 KIF5C KLHL23 KNG1 KRT14 LCN12 LDHC LIPG LTF MAL2 MAP7D2 MAT1A MBNL3 MBOAT2 MFSD2A MUC15 MYH11 NCAM1 NDRG4
NPTX1 NPY NRN1 NXF3 NXPE3 OAZ3 ODAM ODF1 OLFM1 OTC P2RX1 PAH PALLD PANK1 PATE4 PCP4 PDE8B PGAP1 PGAP2 PGM5 PIP5K1B PLG PPP1R3B PRDM10 PRM1
PRM2 PROM2 PRR15 PSPH PTGES PTGR1 PTGS2 RAB3C RANBP3L RBFOX3 RGN RPRM SAA1 SAA4 SCEL SERPINC1 SHMT2 SLC1A1 SLC27A5 SLC2A10 SLC35F2 SLC38A4 SLC41A2 SLC46A2 SLC7A4
SMARCD3 SMCP SOST SPEG SPINK8 SPINT4 SS18L1 SYNPO2 TFAP2B TM7SF2 TMED6 TMEM51 TOX3 TSSK6 TTR VEPH1 WIF1 ZDHHC2
